Organism: Homo sapiens
Source: Enrichr library LINCS L1000 Chem Pert
Set type: genes differentially expressed after treatment with a drug or compound
Resource: https://clue.io/

Up-regulated or higher (14):
ABHD2, ADAM17, AMACR, ATP5MJ, CCDC144A, CCL5, CLEC4A, CXCL11, CYP2R1, EGFR, EIF2B3, LRRC15, NPR2, ZWINT

Down-regulated or lower (24):
ABHD6, APOC4, ARHGAP26, ARHGAP35, ASGR2, ASMT, CXCL2, HLA-DRA, POLR1HASP, PPP6R1, RAB27A, TRIB3, ZNF839, ZNF84, ZNF93, ZNHIT1, ZNRF4, ZP2, ZPBP, ZRSR2, ZSCAN12, ZSCAN16, ZYX, ZZEF1

Set: CPC009 VCAP 6H-BRD-A86792397-10.0
